Hearts Ae3-Null Mice Rna-Seq GSE70471 1
Mus musculus, Enrichr library RNAseq Automatic GEO Signatures Mouse

Study: GSE70471
Set type: genes differentially expressed between conditions of a GEO RNA-seq study

Up-regulated or higher (250):
2510002D24Rik, 6430571L13Rik, Abca8a, Abcd2, AC109138.1, Aco1, Acsl1, Actr3b, Adcy1, Adra1b, Agtpbp1, Agtr1a, Aldh1b1, Aldh1l1, Aldh3b3, Ankrd28, Apbb1, Apbb2, Arel1, Arhgap26, Armh3, Asb15, Asb18, Atp11a, BC004004,
Bche, Btf3l4, C2cd5, Cacna1g, Cacna2d2, Camk1d, Camk2g, Carns1, Cav3, Ccdc141, Ccdc149, Cdc14b, Cdh20, Cdk7, Cep128, Chrm2, Cirbp, Clec12a, Cluh, Cngb3, Cntn5, Cpe, Cpne5, Cpped1, Crhr2,
Csrp2, Cul7, Cyp2d22, Cyp4f16, Dbh, Dctn6, Dhrs11, Dhrs7c, Dhx35, Dkk3, Dnaaf3, Dnajc18, Dock7, Dpysl4, Dsc2, Dsg2, Dstn, Eea1, Eef2k, Egf, Ehbp1, Eid1, Emilin2, Entpd5, Eny2,
Epha4, Erc1, Extl3, Ezr, Fahd1, Fbxl5, Fbxo9, Fgf1, Fgf12, Fign, Fmn1, Fras1, Frmd4a, Fryl, Fsd2, Fyco1, Gabrg3, Ganc, Gas6, Gca, Gga2, Ginm1, Gja5, Gm21985, Gm826,
Gng2, Grb2, Grk3, H2-DMb1, H2-DMb2, H2-M3, Herc3, Hif1a, Hlcs, Hopx, Hpf1, Hs3st5, Hycc1, Ibtk, Inppl1, Ipo13, Irag1, Itga8, Kcna4, Kcnd2, Kcnh2, Kcnj3, Kcnj5, Kcnn2, Klhdc8b,
Klhl30, Krt222, Lama2, Lepr, Lgr6, Lig4, Lrrc39, Lrrc75b, Ly75, Magi3, Map2k6, Map3k7, Mboat2, Mdp1, Mef2a, Mfap3l, Mid1ip1, Mitf, Mlf1, Mybphl, Myh11, Myl4, Myl7, Myoc, Myocd,
Myom2, Napepld, Nav2, Nckap5, Nebl, Nfia, Nhsl1, Nlrp10, Nppa, Npr3, Nqo2, Nr3c2, Palld, Pcdh7, Pde7b, Pdlim4, Perp, Phactr1, Pirt, Pknox2, Plekha7, Plekhh1, Pln, Podn, Polr1e,
Popdc2, Ppif, Ppil1, Ppip5k2, Ppp1r14c, Ppp2r3a, Prkab1, Prkag2, Ptcd3, Ptk2b, Rabgap1l, Ralgapa2, Ramp1, Rbbp6, Rbm3, Rbmx, Rcor2, Rcsd1, Retnla, Rfwd3, Rgs12, Rgs7, Rgs7bp, Rnf150, Rnf166,
Rnf207, RP23-220F20.2, Rpl3, Rufy2, Rxfp1, Sbk2, Sbk3, Scd2, Scin, Scn10a, Secisbp2, Slc17a7, Slc24a2, Slc25a42, Slc36a2, Slc37a1, Sln, Smad9, Smco1, Smoc1, Smtnl2, Snai3, Spta1, Stard3, Stat5a,
Stc2, Stx17, Styxl2, Sv2a, Syde2, Syne1, Tbc1d1, Tbx5, Tceal8, Tfpi, Tfrc, Thra, Timm17a, Tlcd4, Tmem116, Tmem163, Tmem182, Tmem35a, Tmod1, Tmx4, Tnik, Usp20, Usp38, Vwc2, Wnk4

Down-regulated or lower (250):
P2ry1, Vgll2, Cp, Zbed3, Niban2, Ano5, Prex2, Acta1, Hexa, Cryab, Klhl21, Stk11ip, Camk2b, Jak1, Txnrd1, Kcnj4, P2rx5, Synpo, Dusp18, Prnp, Amot, Unc119b, Atg13, Atp1a2, Adam15,
Pde8a, Flnb, Efnb2, Abra, Nos3, C7, Dusp8, Kremen1, Adprhl1, Lrrcc1, Prxl2b, Filip1, Man1a, Slco3a1, Yars1, Gm6710, Srxn1, Sema3f, Retreg2, Fxyd5, Chac1, Cmip, Esm1, Lamc2, Ftl1,
Fcrl2, Slc4a3, Gstm2, Cpox, Cdc34, Ddx17, Hr, Alpk3, N4bp3, H2bc4, Atf5, Rbp7, Bsg, Mcc, Pdlim5, Slc4a4, Dock9, Notch4, Fah, Rapgef1, Gpr4, Hycc2, Neb, Nbas, Egln3,
Hrc, Btnl9, Pacsin1, Arvcf, Gabarapl1, Mfap5, Pfkfb2, Bex1, Mlxipl, Klhl34, Slc25a39, Mafg, Klhdc7a, Col4a1, Fam185a, Pcdh1, Bdh1, Nudt18, Alpk2, Large1, Pecam1, Chpf, Wrap73, Plec, Gda,
Dusp3, Glns-ps1, Mtss2, Dab2ip, Paqr4, Tmem184b, Tnfrsf23, Hspb6, Adamts9, GM9747, Gsta1, Uaca, Pom121, Hba-a2, Rilpl1, Myh9, Rflnb, Syt12, Zbtb46, Asap2, Aox1, Polq, Hs3st1, Tagln2, Ankrd23,
Rcan2, Gfod1, Atl2, Ostm1, S100a11, Slc38a3, Tpra1, Zhx2, Ptges3, Myot, P4ha1, Fhl2, Wbp1l, Fbxo40, Sorbs1, Obsl1, Kcnc1, Hspa1l, Vegfa, Pfkl, Bnip3, Rapgef4, Aopep, Arhgef28, Acsf2,
Hmcn2, Creld1, Hbb-bs, Gnl3, Ints4, Mctp1, Ndrg1, Notch1, Nipal3, Mypn, Shisa5, Cnksr1, Ppard, Cdv3, Fam131c, Lrp5, Pi16, Tlnrd1, Rxrb, Mmp9, Rnf44, Gpr27, Pvr, Oga, Ms4a4a,
Ncor2, Elfn2, Slc40a1, Shroom4, Gm10259, Vwa1, Adcy4, Aplp2, Nfkb2, Cep85, Mapk4, Map4, Scn4b, Itpkb, Rxra, Armc2, Serpinh1, Ntmt2, Sqstm1, Lims2, Acadl, Baz1a, Slc6a8, Adora2a, Prkag3,
2610028H24Rik, Rhbdl3, Pcx, Uck2, Fhip1a, Alas2, Mgll, Mt1, Pde7a, Lrrc8c, Cystm1, Fgf6, Cacna1s, Clic5, Jph2, Prune2, Enah, Hsp25-ps1, Pcdhgb5, App, Slmap, Atp6v1b2, Inha, Myl1, Tmem237,
Ppfia1, St3gal1, Tpm4, Mipep, Hrct1, Col4a2, Tuba1a, Tmprss13, Tlr4, Stradb, Nrp2, Anxa2, Kdr, Pah, P4ha2, Iqgap2, Pgam1-ps2, Spef1, Cd55, Ppp1r9b, Ucp2, Zdhhc18, Ckmt2, Ccnd2, Nbl1
